Cadmium
Homo sapiens, Enrichr library LINCS L1000 Chem Pert Consensus Sigs

Set type: genes differentially expressed after treatment with a drug or compound
Resource: https://maayanlab.cloud/sigcom-lincs/#/Download

Up-regulated or higher (246):
ABCG2, ADIRF, ADK, AEBP1, AKR1B10, AKR1C1, AKR1C2, AKR1C3, ALDH1A1, ALDH3A1, ANXA1, APOA2, AQP3, ARHGAP12, ARHGDIB, ARL3, ARPC1A, ARPC3, ATF3, BBIP1, C3AR1, CACYBP, CAPNS1, CASP10, CAV2,
CBR3, CCL20, CCNA2, CCNC, CCR2, CD14, CD163, CD2, CD200, CD302, CD48, CDC42SE1, CDH2, CDKN3, CEACAM6, CEBPA, CENPU, CEP55, CHP1, CIAO3, CITED2, CLDN1, CLDN4, CLEC2B, CLEC5A,
CNN3, COMMD3, CORO1A, CPB1, CREB1, CRIP1, CRNN, CSRP2, CSTA, CTH, CXCL1, CXCL10, CXCL8, CYB5R4, CYFIP1, CYP1A1, CYP4B1, DACH1, DCK, DEF8, DEFB1, DLGAP5, DNAJB1, DNAJB6, DOCK4,
DRC9, DUOX2, EGR1, ELANE, ELMO1, ELOVL2, EMP1, EPHA3, EVI2A, FABP7, FGFBP1, FOS, FOSB, FXYD5, GADD45B, GASK1B, GCLM, GGH, GIMAP4, GIMAP5, GIMAP6, GNAS, GPR65, GSTA4, GSTO1,
HEBP2, HMGB2, HMGCS1, HMOX1, HPSE, HSPA1A, HSPA4L, HSPA6, HSPB8, IDI1, IFT57, IL1B, ITGAE, KIF20A, KIF5C, KLF2, KLK10, KLK11, KRT13, KRT15, KRT19, KRT5, KRT6A, LAIR1, LCN2,
LMCD1, LPAR6, LUM, MAD2L1, MAFB, MAL, MALL, MAMLD1, MDK, ME1, ME2, MEF2C, METTL5, MLF1, MLLT11, MMP10, MNAT1, MS4A6A, MSMB, MUC16, MUC4, MYB, MYO1B, MYO6, NCF4,
NCKAP1, NEDD9, NELL2, NKX3-1, NMU, NR0B1, NR4A1, NRCAM, NRN1, ODC1, OSER1, PARP2, PBK, PCOLCE2, PEA15, PELI1, PERP, PGD, PI3, POU4F1, PPP1R15A, PPP2R3C, PRKAR2B, PSMA6, PSMB3,
PSMC4, PTK2, PTPRG, QPCT, RBM3, REEP5, RGS2, RHCG, RHOB, S100A10, S100A12, S100A2, S100A4, S100A7, S100A9, S100P, SC5D, SCD, SERPINB1, SERPINB2, SERPINB3, SFN, SHTN1, SLC25A14, SLC2A3,
SLC7A7, SLPI, SORBS2, SORD, SPA17, SPATS2L, SPC25, SPON1, SPRR1A, SPRR2B, SPRR3, SQLE, STEAP1, STMN2, STXBP6, SVIL, TBX3, TCEAL9, TGFBI, THBD, TLR4, TM4SF1, TMEM14A, TNFAIP3, TNFSF10,
TPRKB, TPSAB1, TPSB2, TPX2, TSPAN12, TSPAN13, TSPAN7, TUBB2A, TUBB3, TUBB4B, UCP2, UFD1, UGP2, UPK1B, VAMP8, VRK1, VSIG4, VTCN1, WFDC2, YKT6, YPEL5

Down-regulated or lower (248):
MAP3K5, TNS3, ZMAT3, MATK, NPTX1, SLC43A3, SPINK2, LAMA4, PACSIN2, ZNF611, WIF1, CYBRD1, ZBTB35, MYBPC1, NOTCH2NLA, NNMT, MLEC, ITGB4, OGT, TPM2, ACTG2, CA2, CD81, EIF2S3, SACS,
GSTT1, MT1G, ASS1, TFF1, SOD2, DNAJA3, PGC, GREM1, PDE8B, C1R, DIXDC1, FABP4, PIEZO2, FAXDC2, ARPP19, SEMA5A, MTCL1, FBP1, TRIM22, CAPN6, IRS2, MAN2A1, TACC1, TPP1, AHCYL1,
PTPRE, BST2, SEPHS2, ANKRD11, SLC16A1, BCAP31, FUBP1, TNKS, SH3YL1, PRKACB, HSD17B2, TCF7, ABCA2, TNFRSF10B, TP53, SOX9, FSD1, ENPP2, ADO, ACSF2, SCPEP1, ITGA3, RPS6KA1, FAM50A, TBX2,
CHI3L1, ZNF586, ZNF12, VCAM1, TMEM164, RBM38, ZNF160, HOMER1, MPZL1, COQ8A, DGLUCY, MME, SULT1C2, GLOD4, DNAJB14, SIDT2, SEMA3B, NUP85, SPOCK1, FARP1, AKR7A3, TIMM9, ERAP1, COL4A1, AKAP1,
TAF1D, TMEM63A, C4BPA, MRC2, TFF3, NR3C1, EGR2, VPS13A, C2CD5, FBXL12, LPL, CHGB, NPIPB3, NUP210, LITAF, SFTPC, SPRY2, CXCL14, MACROD1, LRRC41, SFRP1, SOBP, B4GALT5, PDGFRL, FBN2,
GOLGA8A, DKC1, GOLGA8H, SPATA20, TNNI2, RFTN1, IFRD2, GPC4, BSG, GALNT12, CHST2, SLC4A4, TFF2, CTNND1, CDIP1, MLPH, OXTR, MT2A, SLC10A3, ICMT, NFAT5, CXCL12, RUFY3, FSTL1, DRAM1,
LAGE3, CAD, STOM, HMOX2, LY6E, YTHDF1, CASP2, POSTN, CA12, NFATC3, AKR7A2, SEMA6A, NME3, SLC7A1, ZBTB16, TFRC, HEATR1, SCAF4, SFTPA2, TM7SF3, SESN1, ACSL1, CHIT1, LEPROT, CNPY2,
ZNF652, GKN1, SLC39A14, FOXJ3, TXNIP, PXDN, MGLL, TST, PRAF2, MFHAS1, SFTPB, GSPT2, SLC22A5, TTC38, ATP9A, RNF187, MT1E, CD36, ARHGEF10, TESC, NOTCH2, NANOG, ABHD2, IMPDH2, PER2,
MYC, SLC25A6, SCG5, KIAA0930, TMX4, AK4, GALNT11, WSB1, MT1HL1, SLC35D1, CAPRIN2, ETV5, IFITM1, IMPA2, PKD2, LPCAT1, SLC1A1, TMT1A, MT1H, ZCCHC2, ALCAM, ATP8A1, LONP2, XPO7, RAB17,
LOX, TGFBR3, GAS1, PCNA, TNFRSF11B, CYFIP2, IGFBP3, SLC6A8, RAB40B, ATMIN, ATP1A1, GUSB, CDIPT, CD44, CAMK2B, DNM1L, KCNN4, SPINK1, SCUBE2, BHLHE41, ZCCHC24, DUSP6, E2F2
